# CPC019 VCAP 24H-BRD-K60067222-10.0

Organism: Homo sapiens
Source: Enrichr library LINCS L1000 Chem Pert
Set type: genes differentially expressed after treatment with a drug or compound
Resource: https://clue.io/

Up-regulated or higher (78):
- ABCC6 (ATP binding cassette subfamily C member 6)
- ABCC8 (ATP binding cassette subfamily C member 8)
- ADAR (adenosine deaminase RNA specific)
- ADCK2 (aarF domain containing kinase 2)
- ADCYAP1 (adenylate cyclase activating polypeptide 1)
- AHCYL2 (adenosylhomocysteinase like 2)
- AKR1C3 (aldo-keto reductase family 1 member C3)
- AKT1 (AKT serine/threonine kinase 1)
- ALMS1 (ALMS1 centrosome and basal body associated protein)
- ANXA2P1 (annexin A2 pseudogene 1)
- AP3S2 (adaptor related protein complex 3 subunit sigma 2)
- APIP (APAF1 interacting protein)
- APMAP (adipocyte plasma membrane associated protein)
- APOE (apolipoprotein E)
- ARHGAP33 (Rho GTPase activating protein 33)
- ASIC2 (acid sensing ion channel subunit 2)
- ATP2B1 (ATPase plasma membrane Ca2+ transporting 1)
- ATP5MJ (ATP synthase membrane subunit j)
- C1QB (complement C1q B chain)
- CACNA1I (calcium voltage-gated channel subunit alpha1 I)
- CAPRIN1 (cell cycle associated protein 1)
- CASP10 (caspase 10)
- CAV1 (caveolin 1)
- CCDC144A (coiled-coil domain containing 144A)
- CDKN2D (cyclin dependent kinase inhibitor 2D)
- CEP85 (centrosomal protein 85)
- CHL1 (cell adhesion molecule L1 like)
- CHMP1B (charged multivesicular body protein 1B)
- CLEC11A (C-type lectin domain containing 11A)
- CLEC4A (C-type lectin domain family 4 member A)
- COCH (cochlin)
- CXCL5 (C-X-C motif chemokine ligand 5)
- DACT1 (dishevelled binding antagonist of beta catenin 1)
- DDR2 (discoidin domain receptor tyrosine kinase 2)
- DNAH6 (dynein axonemal heavy chain 6)
- DOCK6 (dedicator of cytokinesis 6)
- DTNA (dystrobrevin alpha)
- EHD4 (EH domain containing 4)
- ENTREP3 (endosomal transmembrane epsin interactor 3)
- EPS8L1 (EPS8 signaling adaptor L1)
- ESYT1 (extended synaptotagmin 1)
- ETAA1 (ETAA1 activator of ATR kinase)
- GOLGA1 (golgin A1)
- GPER1 (G protein-coupled estrogen receptor 1)
- GPRASP3 (G protein-coupled receptor associated sorting protein family member 3)
- GRIK1 (glutamate ionotropic receptor kainate type subunit 1)
- HAVCR1 (hepatitis A virus cellular receptor 1)
- HAX1 (HCLS1 associated protein X-1)
- HBB (hemoglobin subunit beta)
- HOXB8 (homeobox B8)
- HTR5A (5-hydroxytryptamine receptor 5A)
- IDH3A (isocitrate dehydrogenase (NAD(+)) 3 catalytic subunit alpha)
- IQGAP1 (IQ motif containing GTPase activating protein 1)
- ITGA8 (integrin subunit alpha 8)
- KIF3B (kinesin family member 3B)
- KRT84 (keratin 84)
- LINC00574 (long independently transcribed non-coding RNA 574)
- MEST (mesoderm specific transcript)
- MLLT11 (MLLT11 transcription factor 7 cofactor)
- MTCL1 (microtubule crosslinking factor 1)
- MVB12B (multivesicular body subunit 12B)
- NPHS1 (NPHS1 adhesion molecule, nephrin)
- NPHS2 (NPHS2 stomatin family member, podocin)
- NPR2 (natriuretic peptide receptor 2)
- NPY (neuropeptide Y)
- P2RY2 (purinergic receptor P2Y2)
- PKP3 (plakophilin 3)
- PLS1 (plastin 1)
- PPIA (peptidylprolyl isomerase A)
- PPP2R5B (protein phosphatase 2 regulatory subunit B'beta)
- RBCK1 (RANBP2-type and C3HC4-type zinc finger containing 1)
- SLC29A1 (solute carrier family 29 member 1 (Augustine blood group))
- SPAG7 (sperm associated antigen 7)
- STUM (stum, mechanosensory transduction mediator homolog)
- TBC1D9 (TBC1 domain family member 9)
- TM4SF1 (transmembrane 4 L six family member 1)
- WASHC3 (WASH complex subunit 3)
- WASHC4 (WASH complex subunit 4)

Down-regulated or lower (71):
ABCA12 ABHD4 ADAMTS6 APOC4 ASH1L ASIC1 ASIC3 ATG4B ATM ATP2C1 BMP1 BRCA2 BSPRY C19orf53 CABIN1 CAMKK2 CAPN2 CAPRIN2 CASP3 CDK19 CDK2 CLCA1 CLINT1 CMPK1 CNOT4
COPB2 CPNE3 CR2 CRK CROCC CTTN CYP1A1 DCTN1 DLK2 DNAJC9 DOK2 DPP6 DUSP4 EED ETV1 EXOC7 FBN1 FBXO11 FER1L4 FKBP4 HGF HGFAC HLA-DQB1 HLA-DRA HNRNPH2
HNRNPL HRH4 ICA1 IFRD2 ITGB4 LPGAT1 MBNL2 MYL9 NIBAN1 OR10J1 PSMG1 RFX5 RPL39L SHB SLC25A46 SMNDC1 SRC TGFBR2 TPD52L2 UBE3B YJU2
